Gene list: AZD-7648_C32
Species: Homo sapiens
Database: Harmonizome dataset Tahoe Therapeutics Tahoe 100M Perturbation Atlas
Description: AZD-7648 perturbation in C32 cell line (Tahoe Therapeutics)
Set type: drug perturbation
Association: gene-drug perturbation associations by differential expression of gene following drug perturbation
Measurement: gene expression by RNA-seq

Increased expression (100):
- HIVEP3 (HIVEP zinc finger 3)
- MT2A (metallothionein 2A)
- IGFBP3 (insulin like growth factor binding protein 3)
- HSP90AA1 (heat shock protein 90 alpha family class A member 1)
- LOC102724023 (glutamine amidotransferase class 1 domain containing 3B)
- PITPNC1 (phosphatidylinositol transfer protein cytoplasmic 1)
- TLE4 (TLE family member 4, transcriptional corepressor)
- CENPF (centromere protein F)
- GBE1 (1,4-alpha-glucan branching enzyme 1)
- APLP2 (amyloid beta precursor like protein 2)
- AKAP12 (A-kinase anchoring protein 12)
- IGFBP5 (insulin like growth factor binding protein 5)
- BHLHE40 (basic helix-loop-helix family member e40)
- FRMD4A (FERM domain containing 4A)
- HSP90AB1 (heat shock protein 90 alpha family class B member 1)
- ASPH (aspartate beta-hydroxylase)
- SETBP1 (SET binding protein 1)
- HNRNPA2B1 (heterogeneous nuclear ribonucleoprotein A2/B1)
- TIMP3 (TIMP metallopeptidase inhibitor 3)
- GOLGB1 (golgin B1)
- ZSWIM6 (zinc finger SWIM-type containing 6)
- ABTB2 (ankyrin repeat and BTB domain containing 2)
- RPS3 (ribosomal protein S3)
- MDGA2 (MAM domain containing glycosylphosphatidylinositol anchor 2)
- PDLIM5 (PDZ and LIM domain 5)
- CEMIP2 (cell migration inducing hyaluronidase 2)
- BRD2 (bromodomain containing 2)
- NPM1 (nucleophosmin 1)
- FMN1 (formin 1)
- RPS6 (ribosomal protein S6)
- SFTPA2 (surfactant protein A2)
- SRRM2 (serine/arginine repetitive matrix 2)
- MCTP1 (multiple C2 and transmembrane domain containing 1)
- AKAP9 (A-kinase anchoring protein 9)
- CALM1 (calmodulin 1)
- MSN (moesin)
- PLOD2 (procollagen-lysine,2-oxoglutarate 5-dioxygenase 2)
- EGR1 (early growth response 1)
- INTS6 (integrator complex subunit 6)
- CPED1 (cadherin like and PC-esterase domain containing 1)
- LDHA (lactate dehydrogenase A)
- KTN1 (kinectin 1)
- SPTBN1 (spectrin beta, non-erythrocytic 1)
- NAV1 (neuron navigator 1)
- ZFP36 (ZFP36 zinc finger CCCH-type)
- GPC6 (glypican 6)
- WWTR1 (WW domain containing transcription regulator 1)
- EXOC4 (exocyst complex component 4)
- EFCAB13 (EF-hand calcium binding domain 13)
- RPS12 (ribosomal protein S12)
- SHISA5 (shisa family member 5)
- EIF4G2 (eukaryotic translation initiation factor 4 gamma 2)
- STAT1 (signal transducer and activator of transcription 1)
- ACTN1 (actinin alpha 1)
- IFITM3 (interferon induced transmembrane protein 3)
- HSPA8 (heat shock protein family A (Hsp70) member 8)
- TPR (translocated promoter region, nuclear basket protein)
- DST (dystonin)
- RPL19 (ribosomal protein L19)
- CTTNBP2 (cortactin binding protein 2)
- TMF1 (TATA element modulatory factor 1)
- TMEM178B (transmembrane protein 178B)
- B2M (beta-2-microglobulin)
- SEPTIN9 (septin 9)
- USP53 (ubiquitin specific peptidase 53)
- RPS2 (ribosomal protein S2)
- SLC2A3 (solute carrier family 2 member 3)
- HIVEP2 (HIVEP zinc finger 2)
- RPL37A (ribosomal protein L37a)
- GLS2 (glutaminase 2)
- MACF1 (microtubule actin crosslinking factor 1)
- ATP2B1 (ATPase plasma membrane Ca2+ transporting 1)
- LMNA (lamin A/C)
- MORF4L2 (mortality factor 4 like 2)
- RPL36 (ribosomal protein L36)
- SYNE2 (spectrin repeat containing nuclear envelope protein 2)
- SLC9A1 (solute carrier family 9 member A1)
- FOSB (FosB proto-oncogene, AP-1 transcription factor subunit)
- RPL12 (ribosomal protein L12)
- BRIP1 (BRCA1 interacting DNA helicase 1)
- KHDRBS3 (KH RNA binding domain containing, signal transduction associated 3)
- TBC1D4 (TBC1 domain family member 4)
- ST3GAL1 (ST3 beta-galactoside alpha-2,3-sialyltransferase 1)
- ZMIZ1 (zinc finger MIZ-type containing 1)
- ENO2 (enolase 2)
- FLNB (filamin B)
- ARRDC3 (arrestin domain containing 3)
- NEDD4L (NEDD4 like E3 ubiquitin protein ligase)
- ATXN1 (ataxin 1)
- SMYD3 (SET and MYND domain containing 3)
- UGP2 (UDP-glucose pyrophosphorylase 2)
- SPTAN1 (spectrin alpha, non-erythrocytic 1)
- RGS2 (regulator of G protein signaling 2)
- CHD1 (chromodomain helicase DNA binding protein 1)
- UTRN (utrophin)
- HNRNPC (heterogeneous nuclear ribonucleoprotein C)
- RPL18 (ribosomal protein L18)
- ZFYVE28 (zinc finger FYVE-type containing 28)
- MYH9 (myosin heavy chain 9)
- PDE4D (phosphodiesterase 4D)

Decreased expression (100):
FN1 SERPINE2 ERO1A MAGI2 CD109 VGF HSPA5 NAMPT PTPN12 GAPDH CHSY1 NDRG1 PGK1 TMTC2 TMEM123 PRKRIP1 CALU DCT EGLN1 KMT2E IMMP2L RBPJ MDM2 SLC25A36 MKLN1
PTTG1IP CERT1 IFI16 CDC73 UBC ZNF292 NBAS PAN3 SRPK2 TAC4 TNFRSF19 MARK3 FYN HIF1A WSB1 GULP1 HILPDA NPC1 VIM WDR45B PTPRJ RUNX1 KHDRBS1 RNF24 PDIA3
GRID1 ENO1 ZEB2 POM121 LUC7L2 CNOT2 UBE2H COL19A1 FOXJ3 GDF15 PLA2G4A XPO1 PDPK1 COG5 KIRREL1 LARGE1 SCFD2 EHBP1 CAPZA2 GNAS OGA COPA ESYT2 RHEB CPEB2
EEF2 PPP1R12B ICAM1 KDM3A AHR AHCYL2 C1orf21 ACSL3 OXR1 CTSD KLHDC10 CSNK1E NUP58 RNF145 BRAF TNPO3 LAMB1 COL1A2 P4HB PJA2 CDK19 LNPK UBE2D3 PYGB TAGLN2
